GSE213650 0 V 2 EVEROLIMUS HUMAN
Homo sapiens, Enrichr library RummaGEO DrugPerturbations 2025

Study: GSE213650
Set type: genes differentially expressed after treatment with a drug or compound
Resource: https://rummageo.com/

Up-regulated or higher (298):
CD177, EIF1, GALNT12, NPEPPS, EPHB3, DHRS9, RPL30, H2AC6, ELOVL4, B4GALNT2, FOXO4, SLC1A3, AMOTL2, CRYBG2, UBALD1, TJP1, LRRC15, TMPRSS11D, EEF1A1, SLC49A4, RPL27A, CHL1, WWC1, CTSH, TACSTD2,
IRS2, CHMP1B, OSBP2, SLC5A1, FGF13, IL11, SMAGP, COL5A1, SEC11C, EEF1B2, KIF21A, FZR1, FOXO3, RPS7, RAPGEF3, ABLIM1, CDKN2AIP, KRT80, RPS17, PDLIM5, DOCK9, H3-3B, TTC9, TMPRSS11A, TSPAN2,
GNRH2, MMP3, KRT13, PER3, DEDD2, TNS3, GK, MGAT5, HADHB, CLOCK, ARHGEF10L, MAX, PCDH1, IGFBP7, GPC4, HECTD1, SQSTM1, PPL, FAM3D, ZMAT4, MAP3K9, EIF3L, VWF, HBEGF, EHF,
COL6A3, PPP1R15A, SUCO, C1orf116, RPS23, SLC25A6, RPS15A, PNPLA2, RPS3A, NFE2L2, SDR16C5, RIN3, CASZ1, F11R, FYB1, C3, CDKN1B, GPAT3, SULT1E1, SERPINB2, RPS4X, TNS1, RPL28, LAMA2, COL25A1,
FST, ABHD17B, RAET1L, CREBRF, RPL9, FNDC1, AFDN, RPS27, EIF4EBP2, MAB21L4, S100A9, MYO18A, UBALD2, NT5C2, KRT4, RPS13, RTKN2, N4BP3, EXT2, VSIG2, MGLL, CEACAM7, MDFIC, CSRNP1, RPL5,
SLC43A3, EIF4G1, FBN1, H4C15, HSPA8, FMO4, ITGA9, ZNF844, LAMA4, RPL23, PER2, PTPN3, SPRR2F, SASH1, CSF1, PPM1D, ADAM12, RPS20, RPL27, SLC37A2, MAFF, CLN8, PCSK5, LAYN, ANXA1,
RBM47, HSD11B1, H2BC21, RPL10A, SEMA7A, CRYBG1, SLC24A3, PAQR8, TEX101, RPL7A, PABPC4, ATP13A4, CDKN2B, RPL37, RPS6, FBL, RPL22, RPL6, RPL17-C18orf32, RPS3, ERBB3, RNASE13, IL36A, OCLN, DAPP1,
IL23A, EPG5, KLHL21, CD300LD, PBRM1, SORD, RPL36A, FLG2, ID4, CEP76, RPL13A, KDM5A, SORT1, SPARC, DDX6, CLCA4, SCNN1D, CDC25B, KALRN, MYZAP, WIPI1, C15orf62, MYCL, FAT4, TLCD1,
CGNL1, ARHGAP27, FBLN1, ALG2, SGK1, RPL7, IL18, RIOK3, ST6GAL2, TRIM25, DPYD, ERMN, FCRL1, CHIC2, RPS18, PITX2, DKK1, DNAJB9, PRKCH, B3GNT3, SF3B3, SHROOM3, ARID5B, A2ML1, MAPRE2,
RPL4, STX5, NTM, RPL11, RNASE7, HBP1, IPO5, RPL39, RFX8, TMEM132B, ELF3, SLIT2, EEF2, COL10A1, AMIGO2, TPT1, JMY, HNRNPA1, TUFT1, RMND5A, ADH7, ENDOU, RPL31, SLC13A4, SUSD6,
TNIP1, HRNR, RIMBP3, RPL14, HPGD, MMP2, BCOR, KLHL9, LNX1, RPL15, ANXA11, PTMA, RPL36, AVPI1, C6orf132, P4HB, TEAD3, RPS25, VAMP8, RPL8, BTN3A3, MTURN, FLII, SND1, RPL23A,
HYOU1, SH3BGRL2, ATG13, UBL3, ZBTB7C, CCDC69, FBLN5, DIAPH1, EIF4B, ACOX1, TMPRSS11B, ADRB2, TGFB2, PRSS27, GBP6, LFNG, GLMN, GLUL, RBM3, PDZD2, CCN2, EEF1G, PTGER3

Down-regulated or lower (440):
ACLY, ACOT13, ACP5, ACSL1, ACSS2, ADA, ADAM8, ADAMTSL4, ADAT1, ADCY7, ADGRG1, ADGRL1, ADHFE1, AHDC1, AHI1, AK1, AKR1B1, AKR1C1, AKR1C2, AKR1C3, ALDH1L2, ALDH2, ALOX15B, ANK2, ANKIB1,
ANO9, APOE, AREL1, ARHGAP8, ARHGEF7, ARL4C, ARTN, ASCC1, ATP13A2, ATP1B3, ATP5IF1, AURKA, BAK1, BASP1, BCL11B, BHLHE40, BLVRA, BNC1, C12orf75, C1orf115, C1RL, CA9, CADPS2, CAPN12, CAPRIN2,
CBR1, CCDC25, CCDC8, CCDC88B, CCM2, CD164L2, CDHR1, CDK18, CENPP, CERCAM, CFAP20DC, CFAP263, CFH, CGB7, CHD1L, CHST2, CKMT1A, CKMT1B, CLSTN1, CLSTN3, CNDP2, CNTN1, COL17A1, COL4A6, COQ3,
CORO1C, CORO6, CPA6, CPE, CPNE8, CREG2, CRELD1, CRLF1, CSNK1D, CTSL, CXCL14, CXCR1, CXorf38, CYP27B1, CYP2R1, CYP2S1, CYSTM1, DDIT4, DDX39B, DEFB1, DHRS7, DIXDC1, DOCK11, DPYSL3, DYSF,
ECH1, ECI2, EFNB1, EGF, EIF2AK4, EIF4EBP1, EML6, ENAH, EPHX1, ETS1, ETV5, EXD2, EXOC7, EXTL3, FABP5, FADS2, FAM110C, FAM13C, FAM193B, FAM219A, FAM81B, FBLIM1, FBXO17, FBXO2, FBXO36,
FERMT1, FGD1, FGFBP1, FHOD1, FLOT1, FLOT2, FNIP2, FOLR3, FOS, FPGT-TNNI3K, FSCN1, FUOM, FXYD3, FZD8, G0S2, GALK1, GALNT14, GALNT6, GALT, GCSAM, GINS1, GIPR, GLI3, GLMP, GNAO1,
GNB1, GNB5, GNS, GOLGA7B, GOLGA8B, GPNMB, GPR68, GPR78, GPT2, GPX2, GSDMB, GSN, GSTM3, GYS1, HACD4, HFE, HIP1, HLA-A, HLA-G, HMGXB3, HNRNPDL, HPCAL1, HTATIP2, HYLS1, IARS2,
ICA1, IDH1, IFI27, IFI27L2, IGFBP5, IGFBP6, IGFL2, IGSF8, IL17RD, IL1B, IL31RA, IL7R, ILRUN, IMPA2, INPP4A, INPP5B, IPO13, IRS1, ITGA3, ITGA5, ITGA6, ITM2C, ITPKB, ITPR3, IVNS1ABP,
JHY, JUN, KCNK10, KCP, KDM1A, KIAA1549L, KIF3C, KLHL29, KLK5, KLK6, KRT14, KRT16, L1CAM, L3MBTL3, LAMB3, LAMC2, LGALS7B, LIPG, LMTK3, LOC102724560, LOXL2, LPAR3, LPCAT3, LY6D, LYL1,
LYNX1, MAP1B, MAP2K1, MAP3K20, MARK3, MCAM, MCUB, MDK, MFGE8, MINK1, MLF2, MLLT11, MMP17, MOB3A, MPZL1, MRPL16, MSN, MST1R, MT1X, MTHFD2L, MTMR11, MTSS1, MUSK, NAGLU, NAGS,
NANOS1, NBEAL2, NBPF15, NDRG1, NDRG3, NDUFB8, NEURL1B, NIPSNAP1, NLRP1, NOD2, NPTX1, NQO1, NRSN2, OCIAD2, OGDH, OGT, OSBPL6, P2RX7, P3H2, PADI1, PALD1, PAPLN, PAQR5, PCDH7, PCDHGC5,
PCNX2, PCSK9, PDE4DIP, PELO, PFKM, PFKP, PGF, PHF21A, PHYKPL, PIGL, PIK3AP1, PIP4P2, PIR, PKN1, PLAU, PLD3, PLEK2, PLEKHG5, PLTP, PM20D1, PNMA8A, PNPLA3, POM121, POM121C, PPME1,
PPP1R9B, PRC1, PRNP, PROCR, PRPF40B, PRRC2A, PRSS23, PRXL2A, PSD4, PSMA1, PSMD5, PSMG4, PTCD3, PTGR1, PTPRM, PXDN, QPRT, RAB29, RAB34, RAC2, RAD52, RADX, RASA4, RASGEF1A, RBP1,
RCAN1, RFTN1, RFX5, RGS19, RIMS3, RNF128, ROBO3, RPS6KA1, S1PR1, SACK1A, SACK1F, SACK1G, SCARB1, SCARF1, SCD, SCMH1, SCN4B, SCRN1, SCRN2, SDCBP, SDHA, SEC22C, SEL1L3, SEMA4B, SEMA4F,
SEPTIN5, SERPINE1, SERPINE2, SH2D2A, SHC1, SHCBP1, SLAMF7, SLC13A5, SLC16A1, SLC16A14, SLC25A15, SLC25A37, SLC29A1, SLC29A4, SLC2A1, SLC35F3, SLC45A3, SLC4A3, SLC67A1, SLC6A6, SLCO2B1, SLPI, SMPDL3B, SMTN, SNRPA1,
SNRPN, SOCS1, SORL1, SOX12, SPAG4, SPAM1, SPG21, SPRED3, SPRY4, SREBF1, STC2, STPG3, STX11, SYNE4, SYNGAP1, SYNPO, TAPBP, TBX6, TCIRG1, TET1, TGDS, TINF2, TIPE1, TKT, TMC7,
TMEM114, TMEM184A, TMEM70, TMEM92, TNFRSF10A, TNFRSF10B, TNFRSF14, TNFRSF6B, TNFSF9, TNNT1, TNPO2, TNS4, TOM1L1, TP53I11, TPO, TSPYL2, TTC23, TTLL3, TTYH3, TUBA4A, TUBB2B, TUBG2, UBE2L6, UCP2, UNC13D,
UNG, VPS33B, WDFY2, WDR41, WDR91, WNT9B, WSB1, ZBTB7B, ZFP36L2, ZMYM3, ZNF385A, ZNF467, ZNF558, ZNF621, ZNF692
